Organism: Homo sapiens
Source: Enrichr library L1000 Kinase and GPCR Perturbations
Set type: genes differentially expressed after knockdown, knockout, mutation or overexpression of the named gene
Resource: https://clue.io/

Up-regulated or higher (300):
TBCD, GRK2, AQP5, HCRTR1, KIF25-AS1, ANGEL2, PTTG1, TESPA1, PLSCR1, PPEF1, PRR5L, NR5A1, ABCB11, USP34, SYT17, MYCNOS, CYSLTR2, MIS12, CASP9, AKAP8, SH3BP5, ADCY10, SSX7, RPGR, STIM1,
PLS3, SACK1E, ELAC2, ANOS1, CDH8, PCDH17, ETV7, OR51E2, SUGP1, WRAP53, OPN1SW, CDKL1, WDR25, TBC1D31, LRRC3, NPHP1, CDV3, HOXB8, PIWIL2, COL4A1, GUCY2F, EPB41L5, SEMA4C, SYNGR4, PRO2964,
TMC6, ANKRD34C, KCNQ2, CXCL11, EEA1, PRLR, RAB30, PON1, DUX4L8, OCM2, CCL11, DMD, OCLM, PPBPP2, NR6A1, GUCA1A, CYP11A1, LGALS13, TAS2R4, BAIAP2, XRCC4, E4F1, MAP3K13, ALX3, PARP6,
QSER1, NFIL3, FSCN2, ACACB, TBC1D22A, NPY6RP, PLEKHS1, IL22RA1, HPS1, GCHFR, NFIX, TNF, CALCR, IFNA1, FAM90A1, SLC7A2, DPH5, CLDN16, FETUB, AVPR1A, USP2, LOC257152, LOC100272228, ANKRD6, DOT1L,
ADRA1B, OR3A1, CCT8L2, PLCL2, KRTAP4-7, RBM26, GPR173, TNNI3, LRRN2, ICAM5, CHRNA4, CHRNB4, RIC3, ADAM18, SFSWAP, CYP11B1, ANO2, SLC25A30, SUV39H2, OR2J3, BET1L, TRD, CARD14, USE1, ATP8A2,
OR2F2, MTERF4, GTPBP2, RWDD1, SCRT1, SMCP, PRKG1, CEP41, FARS2, MYO3A, RAB6A, SLC6A9, CFAP46, APBB3, MAMLD1, KIAA1654, STEEP1, DMAC2, EXTL1, MOS, EPAS1, IBA57, GJA8, ZFHX2, ZNF224,
GPR27, GJA5, MAGOH2P, MTERF3, TACR1, KRT12, C5AR2, PRMT8, KCNIP1, NOTCH1, NTN1, MROH7, SPATA6L, BRSK2, NCKAP1, WFS1, CXCR4, PML, PITPNM3, MC2R, HES2, EFCAB6, KIR2DL2, DMC1, RYR2,
HESX1, PKDREJ, KHDC4, GABRQ, RSAD2, ADCY2, FMR1, CATSPERB, TEX15, CCL2, KRT85, KLHL35, IKBKE, TRPC2, LOC100507284, HCG4B, CDKL3, APLNR, NBR2, INPP4A, GSTA3, PKD1L1-AS1, MTRF1L, DNAH17, FOXD3,
AVPR1B, SNAPC4, BPY2, NTF3, PLSCR2, NEUROD2, LCOR, CYP2A7P1, CRLF2, TUB, PHOX2A, LY6G6E, AVPI1, SEC14L3, PTGDR2, TAS2R7, KRTAP1-3, BMP10, WDR45B, B3GALT1, MYH13, LOC100507164, DCAF10, IL26, TAAR5,
ZNF500, PUS3, VEZT, SSTR2, SLC2A11, GPR63, HR44, XAB2, GFRA4, FLJ11292, TRPM3, NUMA1, HS6ST1, OR2B6, TECTA, SLC25A14, TRANK1, HCG9, APOL1, NYX, HCN4, HS3ST3B1, EPHA5, NME8, MMP17,
GLI2, S1PR5, SPSB3, DAXX, NDST1, MYT1L, HIVEP3, RAD52, LOC100131532, KCNK13, TEX12, FAM224A, EPHB1, ABCD1, CREBL2, PRPS1L1, UTP14A, ATRX, THPO, B3GALT5, WNT3, UBQLN4, HERC6, PIGA, AGER,
SLC22A1, PDSS2, STAT5A, PDE11A, TULP2, TAS2R3, H2AP, PRPH2, RAB11FIP3, HSD3B2, OR10H2, CCDC177, PSMA1, LOC100131510, SPMAP2, EAPP, IRGC, ASB4, TTC22, BTG4, GNRHR, FAM120C, CBFA2T3, ACTMAP, PKIG

Down-regulated or lower (300):
ACAP2, ADAM12, ADAM20, ADAM7, AGL, ALKBH4, ALOX12, AMBRA1, ANKEF1, ANKRD40, ANP32A, APBB1, APC, ARIH1, ARIH2, ARSD, ATAD2B, ATAT1, ATP5MC2, ATRN, B4GALT4, BAHD1, BDH1, BLVRA, BTC,
C13ORF41, C3orf18, CACNG5, CALU, CAMK2G, CAPN6, CASP8AP2, CCDC28B, CDC25A, CDKN2D, CENPO, CEP85, CHD4, CHRD, CILK1, CKAP5, CLCN1, CLCN3, CLDN14, CMAS, CNTNAP1, COG4, COPB2, CORO7, COX10,
CR1, CRNN, CSK, CTNNA3, CYB561, DBR1, DCAF7, DCAF8, DCAKD, DCLK2, DDX19A, DEF6, DGCR6L, DLGAP1, DMXL1, DSPP, DVL1, DVL3, EEF1G, EHD4, EPB41L2, EPOR, ERP44, EXOSC4, EYA3,
FAM110D, FAM86B1, FBXO40, FBXW4P1, FGR, FIS1, FOXC2, FTSJ3, GABRG3, GAS6, GJB3, GLRA1, GNB5, GOLGA7, GPR3, GPX4, GRAP2, GRK1, GRM7, GTF3C1, H2BC15, HARS1, HARS2, HDAC7, HERC3,
HGC6.3, HLCS, HNF1B, HNRNPA3P1, HOXD9, HSD17B3, ICMT, IFNAR2, INTS14, INTS15, IRGQ, ITFG1, JMJD6, KDM2A, KIF23, KLHDC10, KRT3, KRTAP5-9, LARGE1, LIMK1, LINC01565, LMNB1, LMNB2, LOC100507619, LPAR2,
LPCAT3, LRP6, LYSET, MBD3, MBOAT7, MED13, MED14, MET, METTL2B, MKRN7P, MKS1, MLEC, MLX, MON1B, MRPL9, MTMR8, MTOR, MUL1, MYCBP, NAGLU, NCAPH2, NCLN, NCOR1, NDUFA2, NDUFAF5,
NDUFB5, NDUFS6, NF2, NIPSNAP1, NLRP2, NNT, NOL12, NOL9, NRF1, NT5C, NTHL1, NUDCD3, NUP153, OGG1, OPA1, OPRL1, OPRPN, OR12D2, OR1F2P, OR2H1, OXA1L, PAK1, PAK6, PARP1, PATZ1,
PDIA5, PDLIM4, PECR, PFDN1, PHF2, PHLPP1, PI4KB, PITPNA, PKNOX1, PLA2G2D, PLXNB1, POLDIP2, POLM, POLR2J, POLR2J2, POLR3F, POLR3K, POLRMT, PPP2R1A, PRDM5, PREP, PROSER1, PSMB6, PTPN21, PUS7L,
PWP2, PXMP2, PYGO1, RAE1, RAMP2, RBM25, RECQL5, RHCG, RLIG1, RNF2, RNPEPL1, RNPS1, ROM1, RPIA, RPL23A, RPL39, RPLP1, RPS13, RPS23, RPS24, RPS27, RPS27A, RPS29, RRP1, RUSC1,
S100A13, SAFB, SCAND2P, SCP2, SDHB, SEMA3D, SERPINB10, SETX, SF3A1, SFMBT1, SLC16A8, SLC22A13, SLC35C1, SLCO2B1, SLIT1, SLITRK2, SMAD9, SMC1A, SMIM8, SMYD5, SNAPC3, SNRPD1, SNRPD3, SNX27, STARD3,
STRADA, STRN3, STX10, SYDE1, TAF12, TBC1D29P, TCF3, TCL6, TEX10, TEX261, TGFBRAP1, THAP7, TMEM109, TMEM120B, TMEM238L, TMEM39A, TMPRSS11E, TNKS, TNPO2, TONSL, TP53BP1, TRBV10-2, TRIM17, TRMT1L, TRMT2A,
TRPA1, TRPC1, TRPC4AP, TUBGCP4, UCP3, UFL1, UIMC1, ULBP2, UNC119B, UPK1A, UPK1B, USP49, USP7, VSIG10, VWA8, WDR4, WDR55, WDR83OS, WNT8B, YTHDC1, ZCCHC14, ZHX3, ZKSCAN5, ZNF614, ZWINT

Set: STK36 knockdown 96h MCF7
